# streptozocin-2535

Organism: Homo sapiens
Source: Harmonizome dataset CMAP Signatures of Differentially Expressed Genes for Small Molecules
Set type: small molecule perturbation
Association: gene-small molecule associations by differential expression of gene following small molecule perturbation
Measurement: gene expression by microarray

Increased expression (99):
- AGAP2 (ArfGAP with GTPase domain, ankyrin repeat and PH domain 2)
- AHNAK (AHNAK nucleoprotein)
- ALDOB (aldolase, fructose-bisphosphate B)
- APAF1 (apoptotic peptidase activating factor 1)
- ARNT (aryl hydrocarbon receptor nuclear translocator)
- ASPH (aspartate beta-hydroxylase)
- AURKA (aurora kinase A)
- BLVRA (biliverdin reductase A)
- BMP8B (bone morphogenetic protein 8b)
- CACNB1 (calcium voltage-gated channel auxiliary subunit beta 1)
- CARF (calcium responsive transcription factor)
- CASK (calcium/calmodulin dependent serine protein kinase)
- CCSER2 (coiled-coil serine rich protein 2)
- CD1E (CD1e molecule)
- CDC14A (cell division cycle 14A)
- CEP104 (centrosomal protein 104)
- CEP295 (centrosomal protein 295)
- CLTA (clathrin light chain A)
- COL15A1 (collagen type XV alpha 1 chain)
- COQ7 (coenzyme Q7, hydroxylase)
- CTNNBL1 (catenin beta like 1)
- CUL2 (cullin 2)
- DBR1 (debranching RNA lariats 1)
- DIAPH2 (diaphanous related formin 2)
- DNAJC24 (DnaJ heat shock protein family (Hsp40) member C24)
- DST (dystonin)
- DZIP3 (DAZ interacting zinc finger protein 3)
- FASTKD4 (FASTK mitochondrial RNA regulator 4)
- FCGR1A (Fc gamma receptor Ia)
- GALNT2 (polypeptide N-acetylgalactosaminyltransferase 2)
- GID4 (GID complex subunit 4 homolog)
- GNRH1 (gonadotropin releasing hormone 1)
- GOSR2 (golgi SNAP receptor complex member 2)
- GPATCH4 (G-patch domain containing 4 (gene/pseudogene))
- HERC4 (HECT and RLD domain containing E3 ubiquitin protein ligase 4)
- HOXA10 (homeobox A10)
- IFIT3 (interferon induced protein with tetratricopeptide repeats 3)
- IKZF5 (IKAROS family zinc finger 5)
- IL22 (interleukin 22)
- IL27RA (interleukin 27 receptor subunit alpha)
- IL6R (interleukin 6 receptor)
- ING1 (inhibitor of growth family member 1)
- JPT2 (Jupiter microtubule associated homolog 2)
- KHDRBS1 (KH RNA binding domain containing, signal transduction associated 1)
- KRIT1 (KRIT1 ankyrin repeat containing)
- LILRA6 (leukocyte immunoglobulin like receptor A6)
- LRRC8B (leucine rich repeat containing 8 VRAC subunit B)
- LTB4R (leukotriene B4 receptor)
- MANSC1 (MANSC domain containing 1)
- MAP7 (microtubule associated protein 7)
- MAPK8IP3 (mitogen-activated protein kinase 8 interacting protein 3)
- MMP3 (matrix metallopeptidase 3)
- MYL12A (myosin light chain 12A)
- N4BP2L2-IT2 (N4BPL2 intronic transcript 2)
- NDUFA2 (NADH:ubiquinone oxidoreductase subunit A2)
- NDUFAF7 (NADH:ubiquinone oxidoreductase complex assembly factor 7)
- NF2 (NF2, moesin-ezrin-radixin like (MERLIN) tumor suppressor)
- NOL3 (nucleolar protein 3)
- NRDE2 (NRDE-2, necessary for RNA interference, domain containing)
- NUPR1 (nuclear protein 1, transcriptional regulator)
- PECR (peroxisomal trans-2-enoyl-CoA reductase)
- PGAP3 (post-GPI attachment to proteins phospholipase 3)
- PHC1 (polyhomeotic homolog 1)
- POLR3F (RNA polymerase III subunit F)
- PORCN (porcupine O-acyltransferase)
- POU2F2 (POU class 2 homeobox 2)
- PRSS8 (serine protease 8)
- PVR (PVR cell adhesion molecule)
- PYCR3 (pyrroline-5-carboxylate reductase 3)
- RAB6A (RAB6A, member RAS oncogene family)
- RHOD (ras homolog family member D)
- SCGB1D1 (secretoglobin family 1D member 1)
- SEC14L1 (SEC14 like lipid binding 1)
- SGPL1 (sphingosine-1-phosphate lyase 1)
- SH3BP2 (SH3 domain binding protein 2)
- SHMT1 (serine hydroxymethyltransferase 1)
- SMAD3 (SMAD family member 3)
- SMG1 (SMG1 nonsense mediated mRNA decay associated PI3K related kinase)
- SNRNP200 (small nuclear ribonucleoprotein U5 subunit 200)
- SP1 (Sp1 transcription factor)
- SRSF1 (serine and arginine rich splicing factor 1)
- SUMO1 (small ubiquitin like modifier 1)
- TACC1 (transforming acidic coiled-coil containing protein 1)
- TCF7L2 (transcription factor 7 like 2)
- TNFAIP1 (TNF alpha induced protein 1)
- TNFRSF21 (TNF receptor superfamily member 21)
- TPD52 (tumor protein D52)
- TRIM25 (tripartite motif containing 25)
- TRIM36 (tripartite motif containing 36)
- TSC2 (TSC complex subunit 2)
- TTF2 (transcription termination factor 2)
- VPS41 (VPS41 subunit of HOPS complex)
- VPS53 (VPS53 subunit of GARP complex)
- WDR76 (WD repeat domain 76)
- ZBTB17 (zinc finger and BTB domain containing 17)
- ZBTB7A (zinc finger and BTB domain containing 7A)
- ZER1 (zyg-11 related cell cycle regulator)
- ZFP36L2 (ZFP36 like 2 zinc finger CCCH-type)
- ZFTRAF1 (zinc finger TRAF-type and ring finger containing 1)

Decreased expression (97):
- A4GALT (alpha 1,4-galactosyltransferase (P1PK blood group))
- ABCA7 (ATP binding cassette subfamily A member 7)
- ABCC2 (ATP binding cassette subfamily C member 2)
- ACADS (acyl-CoA dehydrogenase short chain)
- ACP3 (acid phosphatase 3)
- ADAM2 (ADAM metallopeptidase domain 2)
- ADGRB1 (adhesion G protein-coupled receptor B1)
- ADGRD2 (adhesion G protein-coupled receptor D2)
- AIPL1 (AIP like 1 HSP90 co-chaperone)
- AIRE (autoimmune regulator)
- ALDOAP2 (ALDOA pseudogene 2)
- ALOX12 (arachidonate 12-lipoxygenase, 12S type)
- AP5S1 (adaptor related protein complex 5 subunit sigma 1)
- ARHGEF26 (Rho guanine nucleotide exchange factor 26)
- ASB7 (ankyrin repeat and SOCS box containing 7)
- ATP8B2 (ATPase phospholipid transporting 8B2)
- BMP15 (bone morphogenetic protein 15)
- BNC2 (basonuclin zinc finger protein 2)
- CCDC198 (coiled-coil domain containing 198)
- CCDC57 (coiled-coil domain containing 57)
- CCDC92 (coiled-coil domain containing 92)
- CDH8 (cadherin 8)
- COL19A1 (collagen type XIX alpha 1 chain)
- CYP17A1 (cytochrome P450 family 17 subfamily A member 1)
- DOK3 (docking protein 3)
- DSPP (dentin sialophosphoprotein)
- DYNC2H1 (dynein cytoplasmic 2 heavy chain 1)
- EEF1A2 (eukaryotic translation elongation factor 1 alpha 2)
- EFNA3 (ephrin A3)
- FAM131A (family with sequence similarity 131 member A)
- FARP2 (FERM, ARH/RhoGEF and pleckstrin domain protein 2)
- FBRS (fibrosin)
- FBXO40 (F-box protein 40)
- FCGR3B (Fc gamma receptor IIIb)
- FLT4 (fms related receptor tyrosine kinase 4)
- GABRA2 (gamma-aminobutyric acid type A receptor subunit alpha2)
- GAREM1 (GRB2 associated regulator of MAPK1 subtype 1)
- GEMIN8 (gem nuclear organelle associated protein 8)
- GFPT2 (glutamine--fructose-6-phosphate transaminase 2)
- GIPR (gastric inhibitory polypeptide receptor)
- GJA1 (gap junction protein alpha 1)
- GNG7 (G protein subunit gamma 7)
- HAAO (3-hydroxyanthranilate 3,4-dioxygenase)
- HAMP (hepcidin antimicrobial peptide)
- HCG4 (HLA complex group 4)
- HOXC8 (homeobox C8)
- HSPB6 (heat shock protein family B (small) member 6)
- HYAL4 (hyaluronidase 4)
- IFNA14 (interferon alpha 14)
- INO80D (INO80 complex subunit D)
- KANSL1L (KAT8 regulatory NSL complex subunit 1 like)
- KDM5C (lysine demethylase 5C)
- KHDRBS2 (KH RNA binding domain containing, signal transduction associated 2)
- KRT81 (keratin 81)
- LAMB3 (laminin subunit beta 3)
- LEFTY2 (left-right determination factor 2)
- LINC02249 (long independently transcribed non-coding RNA 2249)
- LOXL3 (lysyl oxidase like 3)
- MBNL3 (muscleblind like splicing regulator 3)
- MGP (matrix Gla protein)
- MTSS2 (MTSS I-BAR domain containing 2)
- MYH15 (myosin heavy chain 15)
- NDUFAF5 (NADH:ubiquinone oxidoreductase complex assembly factor 5)
- NNAT (neuronatin)
- OPRPN (opiorphin prepropeptide)
- PBOV1 (prostate and breast cancer overexpressed 1)
- PCDH12 (protocadherin 12)
- PHOX2A (paired like homeobox 2A)
- PICK1 (protein interacting with PRKCA 1)
- PKD1L1-AS1 (PKD1L1 antisense RNA 1)
- PLCD1 (phospholipase C delta 1)
- PODNL1 (podocan like 1)
- PRDM12 (PR/SET domain 12)
- PRO2964
- PRSS21 (serine protease 21)
- RAB3IL1 (RAB3A interacting protein like 1)
- RNF122 (ring finger protein 122)
- RNF39 (ring finger protein 39)
- SCGB2A2 (secretoglobin family 2A member 2)
- SLC16A6 (solute carrier family 16 member 6)
- SLC35F5 (solute carrier family 35 member F5)
- SLC5A2 (solute carrier family 5 member 2)
- SLC9A2 (solute carrier family 9 member A2)
- SPEF1 (sperm flagellar and cilia associated 1)
- STBD1 (starch binding domain 1)
- STEAP1 (STEAP family member 1)
- STEAP3 (STEAP3 metalloreductase)
- STEAP4 (STEAP4 metalloreductase)
- TCTN2 (tectonic family member 2)
- TESPA1 (thymocyte expressed, positive selection associated 1)
- TMEM212 (transmembrane protein 212)
- TNFSF18 (TNF superfamily member 18)
- TNS2 (tensin 2)
- UPK3B (uroplakin 3B)
- VEZT (vezatin, adherens junctions transmembrane protein)
- ZNF132 (zinc finger protein 132)
- ZNF749 (zinc finger protein 749)
